Organism: Homo sapiens
Source: Harmonizome dataset LINCS L1000 CMAP Signatures of Differentially Expressed Genes for Small Molecules
Set type: small molecule perturbation
Association: gene-small molecule associations by differential expression of gene following small molecule perturbation
Measurement: gene expression by L1000 assay

Increased expression (44):
1060P11.3 ADA COL6A3 CPS1 CSGALNACT1 CYB561 EDEM1 EMP3 ESR1 ETS2 GALNT6 GPNMB GPX2 H2BC12L H2BC5 LRRC59 LTB MMP12 MPP1 NR4A2 NR4A3 NTS NUCB2 PGC PHACTR2
PMP22 PON3 PYGL RGS10 RNASET2 ROBO1 SERPINF1 SFTPA2 SSR4 STK26 TARP TESC TFF1 TFF3 TLCD3A TOP1 TRBC1 TSPAN8 VAMP8

Decreased expression (47):
CA2, PDE2A, KLK6, CAST, LY75, SDC1, AKR1C1, GOLGA8A, MYOF, KRT7, ANK3, CASP1, EMP1, FABP4, AKR1C3, KLK5, PSMB8, EFHD1, CDC42EP3, KRT6B, B4GALT5, MYBL1, CRABP2, TSPO, TAC1,
SNAP25, TFPI2, TPM1, ARHGEF40, BAMBI, VGLL1, TACSTD2, SEMA3C, CD36, PEG10, CRELD2, FXYD5, SERPINE1, MEF2C, MDK, MTSS1, KRT17, CAPN2, SERPINA5, SLC16A3, BST2, GABRP

Gene set: BRD-K50140147_NVP-TAE684_SKBR3_24_h_3.33_um
